Organism: Homo sapiens
Source: Enrichr library RummaGEO DrugPerturbations 2025
Set type: genes differentially expressed after treatment with a drug or compound
Resource: https://rummageo.com/

Up-regulated or higher (619):
A1CF AASS ABAT ABCA5 ABCC2 ABCC5 ABCC6 ABO ACACB ACCS ACSF2 ACSM2B ACSS1 ADAMTSL4 ADCY4 ADCY6 ADD3 ADGRD1 ADGRF3 AFDN AFF4 AGAP9 AHNAK AKAP11 AKAP13
AKAP9 ALDH6A1 ALS2 ALS2CL AMACR AMOT ANKFN1 ANKFY1 ANKRD18A ANKRD36 ANO9 APAF1 APBB2 APPL2 AQP7 ARFGEF2 ARFGEF3 ARHGAP32 ARHGAP5 ARHGEF38 ARMH1 ARPIN-AP3S2 ASH1L ASXL2 ASXL3
ATG16L2 ATG2B ATM ATOSA ATP10B ATP11A ATP2A1 ATP6V0A1 ATP7A ATP8B1 B3GALT5 BACE1 BAZ2A BAZ2B BCAM BCL9L BCO2 BICRAL BIRC6 BKGD BLTP1 BMF BMPR2 BPTF BRWD1
BRWD3 BTBD8 BTN3A1 C1D C1QA C1QTNF6 C20orf96 CACNA1D CALCOCO1 CAPN3 CASP5 CATSPER2 CBFA2T2 CCDC144A CCDC183 CCDC186 CCDC39 CD200 CDH17 CDHR1 CDHR5 CDK14 CDK18 CDKL5 CELSR2
CELSR3 CERS6 CES3 CFAP70 CHAD CHD6 CHD9 CKMT2 CLCN4 CLCN5 CLDN15 CLDN20 CLIP3 CLMN COL7A1 CORIN CPEB4 CRAMP1 CREB3L1 CREBBP CREBRF CRIM1 CRYBG3 CRYZL2P-SEC16B CSAD
CTC1 CTDSP2 CTTNBP2NL CUL7 CUL9 CXXC4 CYP2E1 CYP4F3 DDI2 DDX17 DENND11 DENND4C DGKH DMXL1 DMXL2 DNAH1 DNAH7 DNHD1 DNM1 DNMBP DOCK1 DOCK6 DOP1A DOP1B DQX1
DSCAM DSPP DTX4 DYNC1H1 DYNC1LI2 ECHDC2 EFCAB13 ELAPOR1 EP300 EP400 EPG5 EPHX2 ERBB3 ERMAP ERV3-1 EZH1 FAM221B FAM229A FAM246C FER1L6 FGD4 FHIP1A FKTN FMN1 FMNL1
FNDC3A FNIP1 FNIP2 FOSL2 FOXH1 FOXN3 FOXO3 FRMD4A FRYL FYCO1 GCC2 GLI4 GNS GOLGA6L7 GOLGA8H GOLGA8N GOLGB1 GP1BA GPATCH2L GPR37L1 GPT GRK1 GSE1 GSTM2 H3C13
HCN3 HECTD4 HELZ HERC1 HERC2 HMBOX1 HOMER2 HOOK3 HOXC4 HPS4 HPX HSF4 HSPG2 HUWE1 IGF1R IGSF22 IL11RA IL3RA IMPG2 INPP4B INTS3 IRF4 ITGA1 IYD JMJD1C
JMJD7-PLA2G4B JMY JRK KANSL1L KCNC3 KCND1 KCNK17 KCNK5 KDM6B KDM7A KIAA0319L KIAA1671 KIF12 KLHL24 KMT2A KMT2C KMT2D KRABD2 KRTAP5-1 KRTAP5-11 L3MBTL1 LCN12 LDLRAD4 LENG8 LHFPL3
LHX4 LIPC LLGL1 LMTK1 LNPEP LPIN2 LPIN3 LPP LRBA LRIG2 LRP6 LRRN2 LTB4R LY75-CD302 LYPD8 LYRM9 LYST LZTS3 MAGED1 MAOA MAP3K9 MAPK15 MARCHF8 MARF1 MAST3
MAST4 MDM4 MED12 MED13 MED13L MED23 MEGF6 MGAT5 MICALL2 MINDY1 MLANA MLPH MLXIP MLXIPL MMAB MMP24 MNMIP1 MON2 MPV17L MRNIP MROH7 MRTFB MTHFR MUC3B MUC4
MX2 MXD4 MXRA8 MYCBP2 MYH10 MYO6 MYO7B MYSM1 N4BP2L2 NAALADL2 NABP1 NAIP NAPEPLD NAV1 NBPF1 NBPF11 NBPF12 NBPF14 NBPF19 NBR1 NCBP3 NCOA2 NCOA3 NCOA6 NDRG1
NEB NEIL1 NF1 NFAT5 NFATC4 NFIX NHERF4 NHSL1 NKTR NLGN3 NLRP4 NOL4L NOTCH1 NPHP3 NPIPB13 NPIPB15 NPIPB2 NPIPB3 NPIPB4 NPIPB5 NPIPB7 NRCAM NRIP1 NRTN NSD1
NTN5 NUTM1 NYNRIN OGT OR1D2 OSBPL7 OTUD7B PAQR6 PARP14 PARP6 PBX1 PCMTD1 PCNX1 PDPK1 PDPR PEAK1 PEDS1 PER2 PFKFB2 PGAP1 PGGHG PHC3 PHLDB1 PHYKPL PIGU
PIK3C2A PIK3C2B PIK3R1 PIK3R3 PKD1 PKHD1 PKLR PLA1A PLA2G2F PLA2G6 PLA2R1 PLEKHG4 PLEKHG5 PLEKHH1 PLEKHM3 PLEKHS1 PLGLB1 PLXNC1 PMFBP1 PNPLA3 PNPLA7 POGZ POLR2J3 PPARA PPP1R12B
PRKCA PRKCG PRODH PROX1 PROX2 PRRC2B PRRT2 PTAR1 PTPRF RAB11FIP1 RAB11FIP4 RALGAPA2 RALGPS1 RAP1GAP2 RAPGEFL1 RAPH1 RASA4 RASA4B RASAL2 RBM15 RCOR3 REL RERE REV3L RICTOR
RNF213 RNPC3 RPRD2 RSRP1 SACK1B SATB1 SBF2 SCAF11 SEC16B SEC31B SECISBP2L SEMA4G SEMA6A SEMA6C SENP7 SERINC5 SESN1 SETD1B SETD2 SGSM2 SH3D19 SH3RF2 SHANK2 SHPRH SLC10A5
SLC12A6 SLC15A2 SLC16A8 SLC22A23 SLC24A1 SLC25A29 SLC26A1 SLC2A11 SLC5A3 SLC5A4 SLC9A2 SMCR8 SMG1 SMIM5 SMPD3 SNX19 SNX30 SORBS1 SOS1 SOS2 SPATA13 SPATA6 SPATA6L SPATC1 SPDYE1
SPDYE10 SPDYE16 SPDYE2 SPDYE3 SPDYE5 SPG11 SPTBN1 SRCAP SRRM2 SSH2 STAT2 STK38L STRC SULT1C4 SYNE2 SYNGAP1 SYNJ2BP SYT2 SYT7 SZT2 TAC3 TAF1 TAGLN TANC2 TAOK1
TARBP1 TBC1D3L TCP11L2 TEP1 TET2 TET3 THBS3 THBS4 TIA1 TLX2 TMEM132B TMEM8B TMPRSS11D TNFAIP3 TNFRSF25 TNNT2 TNRC6B TNS2 TNS3 TNXB TP53INP1 TPCN1 TRIM17 TRIM2 TRIM66
TRIM73 TRIO TRPM5 TRPM7 TRRAP TSC1 TSC2 TSPEAR TSSK3 TTC21A TTC3 TTLL3 TTLL6 TTR TUBA3D TUT4 UBE2H UBE4A UBN2 UBR2 UBR5 UGT2A3 UNC5CL UPK3A USF3
USP34 USP53 USP54 UVSSA VAV3 VPS13B VPS13C VPS13D WASHC2C WASL WDFY3 WDR27 WNK2 WNK4 XDH XPNPEP2 XRN1 XYLT1 YPEL2 ZBP1 ZBTB37 ZBTB38 ZBTB41 ZC3H6 ZDHHC11
ZDHHC11B ZFC3H1 ZFHX3 ZFP14 ZFYVE16 ZFYVE26 ZHX3 ZKSCAN1 ZKSCAN8 ZMIZ1 ZMYM2 ZNF10 ZNF117 ZNF217 ZNF260 ZNF320 ZNF417 ZNF460 ZNF462 ZNF493 ZNF514 ZNF518A ZNF528 ZNF577 ZNF587
ZNF605 ZNF608 ZNF609 ZNF655 ZNF69 ZNF708 ZNF774 ZNF780B ZNF808 ZNF81 ZNF814 ZNF827 ZNF84 ZNF841 ZNF846 ZNF862 ZNF891 ZSCAN30 ZZEF1

Down-regulated or lower (1337):
COPE EXOSC9 TMEM147 SLC52A2 PSMC5 UBE2J2 MRPS31 SLC39A1 PTP4A2 BRMS1L ELOF1 HAS3 JOSD2 MMAB SLC16A3 ENY2 NIP7 PPP1R14B PSMG2 SELENOH MRPS6 TXNDC5 KRT10 SEC11A SARNP
PPP2CA SCCPDH SDF2L1 CD320 FDX2 MND1 GTF2F2 DGKG PSMB1 REXO2 MRPL14 RRM2 POLR2E SLC25A39 HSP90AB1 DDB2 GPN3 AP2S1 METTL26 HSD17B1 DUS1L ACTL6A DIMT1 CORO1A TMEM62
KRTCAP3 PDXP SLC25A19 UBXN1 ISY1-RAB43 HIRIP3 TARDBP CMSS1 THAP7 DUSP14 KIAA2013 PSMD4 UBE2T RPL8 PAK1IP1 NETO2 DYNC1LI1 COPS6 S100A3 NAE1 HNRNPF NUP35 FARSB SEPHS1 ATP6V0B
TXN2 BLOC1S1 PROCR STUB1 CA9 NABP2 RRAGA TOP1 SRSF10 KRT78 MGME1 SERPINB8 POLE4 C9orf78 ABHD12B FAM32A MCM7 CFAP20 TXNDC12 DNPH1 PPID TMEM14A ITPA MPV17L2 TNFRSF6B
FRG1 ENSA DNAJC7 MRPL57 EIF3I ANAPC7 TMCO1 FBXO5 MRPL34 UBB NUP85 IER5 NFKBIB VAMP8 RPP25 FAIM KGD4 SLC2A8 PDCL3 FTSJ1 SPRY2 NFU1 CARS2 TPI1 DPH2
TAGLN2 PGAM5 TIMM21 ELP5 GGCT NDUFS6 VAMP5 C19orf25 POP7 TRMT61A RSRC1 DNLZ PPP1R7 NPM3 PIGX RPL37A CLIC1 ELAVL1 JMJD7 DDX28 PUSL1 MRPS11 AUP1 HNRNPC NELFE
TMEM237 AAGAB TNIP2 MTHFD1 VPS72 RAD51C UPP1 NUP62CL CRIPTO FAIM2 RUVBL2 JMJD6 TIMM22 NUP88 RGS16 ATG3 HACD3 TIMM13 SRSF9 HMGN1 ACOT7 MRPL41 RARS1 FBL SPCS1
PSMD11 NT5C MRPL38 PDZD2 PRPF31 CENPU RNASEH2C SURF2 LRRC59 CDC37 LYRM4 CUL1 HNRNPM ANP32B MESD COPRS MAP3K20 JTB SERF1B PPP4C RFC5 TALDO1 ASF1B TMEM97 VKORC1
EMC7 TNS4 AIFM2 HAUS1 EMC8 NOL7 MRM1 EXOSC3 PSMD12 DHRS4L2 PAFAH1B3 HTATSF1 RAN RNF126 RER1 TOMM6 MACROH2A1 CYB561D2 MRPL40 LSM12 PARP2 ACTG1 GNG5 HNRNPAB SRFBP1
FUCA2 BCL7C PTRH2 TACR1 IMP4 EPHB6 SLC25A17 POP5 JPT2 EIF4E2 ORC5 PSMC4 TCOF1 GPATCH4 XPOT CDC123 TEX30 AKR1A1 MRPL43 PSME3IP1 SYPL1 AEN AVEN PRPS1L1 PAICS
CORO1C FHL2 SUV39H1 ACTR1A TBL3 SRSF7 POLR1D ANAPC15 GFUS KTN1 EXOSC5 PSMA6 ANXA2 BTN3A3 DNAJC5 UBE2M NUCB2 RPN1 DYNC2I2 GEMIN6 ATP6V1E1 CSE1L SSNA1 TOMM34 POLR2D
VSNL1 YWHAB ARPC3 URM1 CLTA PSMC1 GTF3C6 RDH14 PAXX NAXE ING1 PDRG1 CCNI2 PTRH1 EHD4 BANF1 PGAM4 RANBP1 TRIP13 KLK6 WDR77 HSP90AA1 PPP5C SAP18 USP1
LTV1 NDUFA13 FKBP4 RPS6KB2 TRIM16 CRELD2 ORC6 PHLDA2 H2AX EIF5B TMEM50A ALG8 ALKBH2 ALG5 RRM1 DNTTIP2 CALR MEA1 NDUFB10 VRK1 SMN1 CEMIP BOLA2B STS VBP1
PES1 DYNC1I2 EMC3 NUDT8 EIF3B NGDN TM4SF1 CHMP2A AURKAIP1 HSBP1 CSTB S100A4 RCC1 UBC ABHD17C PSMD8 USP7 GLO1 REXO4 ABT1 CAP1 NIFK THOC6 NAA10 PMVK
FAAP24 PIGU DYNLT1 GNL3 POLR1G FKBP3 ANP32A TNFSF4 SMIM3 GNB2 KRT19 FIRRM AK1 C11orf98 GADD45GIP1 TRPV6 RPL36AL EXOSC8 PDIA4 CAVIN3 TEDC2 MRPS17 GNL2 FABP5 PPA1
MZT2B S100A11 DHFR HSPH1 FARSA TRMT6 LURAP1L UBL4A SSRP1 DKC1 TMSB4X RTRAF PDCD5 CCT3 TNFRSF11B KRT8 METTL23 MYDGF CALB2 BLVRA XRCC4 DUSP6 MALSU1 TBCA SLPI
MRPS34 MRPS22 SSR2 FIS1 C17orf58 PET117 ADRM1 LDHA TIMM23 UQCC2 VCP LDLR OXGR1 CARS1 EIF1AY HYAL2 ORMDL2 FKBP2 SOAT2 HNRNPK MRPL23 ARF5 SNRPG MRPL4 MDFI
CALHM3 NSRP1 U2AF1 MRPS9 CCT8 PDCD2 PYCR2 HNRNPA1L3 LCK ATP5MF SSU72 FGF19 ANAPC13 EEF1D LAGE3 HSPBP1 SNRPC ARL4A ADSS2 NT5DC2 CAPN8 RCN1 BAX H2BC4 LAMTOR5
ITGB1BP1 NUP107 HMGA1 CDK2AP1 MORF4L1 BLM YBX1 PSMA2 MRPL39 HNRNPA3 SNU13 PPAN-P2RY11 PINX1 ROMO1 GMDS RPUSD1 RAD51 TRA2B ELP6 PSMD1 BRIX1 YARS1 IFRD2 SAP30BP PBDC1
WBP4 RFC3 S100A9 AIMP2 HNRNPA0 MTFP1 IFT25 HMCES RAB1A TMEM205 DHRS7B CD9 EMP3 MRPL48 PRNP SLC2A1 KCNA10 PABPN1 CLEC11A NDUFB11 LMO4 PSPC1 CENPN KLF2 GTF3C5
ARF1 UBE2E1 INO80C SNRPD2 GOT2 PSMB4 RALY HSPA5 ITGB7 SAE1 KAZALD1 EIF2S2 MRPL36 TOMM40 STEAP1 MRPL12 NPR2 TRIP6 NANS GLRX5 DDX39A EMC6 GLRX3 CBR1 RAD51AP1
NOP58 TSLIG1 GMPS DRAP1 RABGGTB ACAA1 PRIM2 RHOC GLB1L2 LSM6 NSFL1C TGFBI SYNCRIP CHCHD3 DNAJC1 NCAPH2 GLRX2 SELENOF CTNNBIP1 FAM174C MRPS16 YRDC PSMC2 NUDT15 PIGBOS1
LAS1L HSPD1 CTSC MRPS10 PSMD2 DPYSL2 DCTPP1 H2AZ1 NAA15 SERF2 CENPS-CORT CCDC12 DDX56 TFDP1 GCSH KRT6B SNRNP25 MRPL16 MANF COX17 TRPM2 TMEM109 MRPS2 ZC3H15 DDTL
CIB1 EIF4H CENPH LONP1 CLPTM1L ID2 SNRNP40 MIF4GD EED ATF4 CAPZA1 MRPS15 HNRNPH3 MRPS26 EIF2S1 CCZ1B PLP2 NDUFB4 TFF3 ZNF511 SRP14 SPCS2 MSX1 GMPPB BST2
ELOB LMNB1 NOSIP HSPA9 MORC4 MLH1 RPLP1 PKM SRSF3 TMSB10 NGRN CEBPG SF3B2 HMGB1 COQ2 AATF TM2D2 SELENOK RAB20 SLC25A5 HM13 MYC DNAJC8 HSPA4 TPM3
DDX1 PSMB8 CENPQ FOSL1 NUP93 PPIL1 ZNF232 ERP29 C1orf122 SYNGR2 PDIA3 UBE2D2 B3GALT6 EPHA2 SET HDGF CCDC86 ELAC2 EIF3M NUTF2 HINT1 ZNHIT2 C8orf33 MYL12A DSCC1
DBI HBA2 PKMYT1 AHCY SOD1 GAR1 ACOT9 THOP1 CENPK RHEB RNASEH1 BTBD16 ZNF706 ANTKMT TUBB4B MED11 UFD1 SPPL2A ICMT SPNS1 SRSF2 IL26 POLR3K CTNNB1 ZMAT2
PCLAF MRPL18 NSMCE2 PGP EDF1 DEGS1 BYSL OXLD1 TRIR CDK4 CD2BP2 DDRGK1 ATP1B3 LMNA PEA15 HTATIP2 PFDN6 CTNNAL1 TSR2 UBE2I SUMO2 ALYREF EIF2B5 LARP7 SIGMAR1
NAP1L4 TARS1 TMEM11 BAG2 ATG101 ATP5ME VAPA CCNQ CISD2 STYXL2 COASY CANX VPS25 PRDX2 PDAP1 TIMM10 DCAF13 STIP1 DSN1 MAF1 GINS2 B4GALT2 LSM2 RAB2A BCL2L12
HRAS ATP6V1G1 PTGES3 CDV3 TMEM106C NDUFAF2 PIN4 PPIA KARS1 DNAJB6 MAGOHB PSME3 NSUN2 PYCR1 STARD10 HAUS8 UCHL3 SRMS USP14 TMEM9 ABCF2 FAF1 ARL6IP4 LRRC20 METTL2A
NDUFAF8 SLC39A8 RFC2 ATAD3A LY6E MTLN GSTO1 EIF4A3 HDAC2 METAP2 MRFAP1L1 RSL1D1 PSMA4 PSENEN EPCAM UGP2 EEPD1 LPXN CCDC85B TIMM50 PPIB SENP3 TBPL1 CLN6 IER3
MRM2 PIWIL1 DTYMK MELK DCTD RPL38 CAMTA1 HMOX2 LEO1 LRRCC1 NAA20 PLEKHJ1 OAZ1 MCRIP1 CAPN2 MAD1L1 COMMD4 LRR1 VOPP1 PSMA1 WDR46 TRMT112 ARMC6 ILF2 POLD2
SLC1A5 PDF ELOVL1 ZNF83 RCAN2 TOR3A RNF167 ZWILCH PHF5A PPY FAM216A TNFRSF1B NME1 UBE2L3 S100A6 IGFBP4 SMARCD2 TUFM GJB2 PON2 CBX1 PSMD14 DDX49 UTP6 TMEM54
SERPINB5 AHSA1 RRP36 PYCR3 DNAJB1 SNX5 UCHL5 SLC35B2 PTTG1IP UMPS TAF10 LAMTOR2 HNRNPA1 POTEF MPHOSPH10 ELOC ARPC1A NOP10 CENPP CDCA4 PSMB2 SLX9 PRMT1 TIMM44 EIF3J
DYNLL1 RIOX1 HOXA11 MRPL51 MTFR2 SRXN1 EEF2KMT RRP9 SH3D19 CST3 ATAD3B LYAR ERH CMC2 TSEN15 CMC1 PSMG1 CDK7 ID1 PALD1 FAM50A MZT2A RBBP7 TNFRSF21 TPM2
SNW1 DLGAP3 ILKAP C11orf24 INPP1 POLE3 GTPBP4 PYM1 ZWINT HNRNPR CHRNA5 PITHD1 SNRPF BCCIP TSSC4 BRK1 FAHD1 UTP4 RAB5C BOP1 TNFRSF12A BOLA2-SMG1P6 ADISSP ACY1 DDX41
CISD3 CTNNBL1 EBNA1BP2 POLR1B PSMB3 PHLDA1 RPL39L CDK11B SHMT2 PSMB5 EIF1AX USP39 ARPC4-TTLL3 NME2 PDCD10 TRMT10C FTSJ3 SNRPA1 YKT6 MSX2 HEY1 MED4 UBE2N CCT5 DNAJB11
COX20 MED10 MCTP1 PKP3 PRPF19 RRS1 POLA2 STX10 DTD1 SELENOS PPP1CA PFDN2 EIF5AL1 GSPT1 RAD23B LSM7 CCT4 KPNB1 BUD31 SAC3D1 ATP5PF NXT1 C1orf35 TPM4 ITPKA
PERP DBNDD2 MKKS SNF8 PELO SNX17 RAB11A BAD AUNIP COMT CENPO ATOX1 DONSON POLR2K MRTO4 CDC26 C12orf57 FEN1 FKBP1A SSBP1 CHST11 GTF2A2 SEM1 AK2 FADD
CDCA5 NEDD8 MORF4L2 NSUN5 C12orf43 TMEM160 FAM133B TSR3 MYL12B MFSD2A NOP56 RCC1L TSPO HNRNPD MAPRE1 MPDU1 FAM89A CCT6A SSR4 PARK7 NOL11 RPL22L1 DDX54 PRPS2 OLA1
TCP1 GPX4 FDPS INO80E PLEK2 CFAP298 POLDIP2 NPM1 PPIAP60 CENPM EI24 EFNB2 GJB3 PSMA3 MNS1 EIF4E NDUFB8 MAD2L2 SLC39A3 PPIAL4D CCDC124 BATF SPAG7 RIC8A YDJC
ZMAT5 PFN1 CPSF3 CBX3 GPS1 RAB5IF CD244 CXCR1 NSDHL HSPE1 ASRGL1 MPHOSPH6 MIEN1 GARS1 POLR3H ATP5MC1 PIH1D1 GRWD1 NUP37 ARPC1B S100A10 MAD2L1 KNOP1 CTPS1 DDIAS
LOC112694756 SUMO1 HPRT1 GINS1 ANP32D CEACAM6 TTF1 LRP8 PCBD1 TRAPPC1 UCK2 SHMT1 ARL2 THOC3 COX6A1 YBX3 RRP7A XTBD1 ACTR3 ATIC UBA2 DEK SNRPB PSMD13 PFDN1
MIS18A POLR1A ST3GAL4 PSMD9 TUBB MRPL24 PNPT1 CLTB MRFAP1 APRT DNAJC9 BRD7 ETHE1 DCXR CHCHD2 RNASE1 KRT18 TIGAR CLPP PHB1 NDUFA2 WDR53 SLC25A21 ZNF395 ASB4
CIAO2B TK1 TUSC2 ENO1 LSM4 IL17D IL20RA DYNLRB1 GINS3 APEH DHRS4 TP53RK SRSF1 PSAT1 EEF1E1 PPP2R3C LLPH YWHAQ EZH2 COPS3 CHLSN CNPY2 AAMP RBX1 NUBP2
LYPLA2 CNIH4 UQCRHL CACYBP EME1 MRPL30 NOP16 CDKN2A NFYB DHPS EIF3C CCDC137 PRDX4 HSPA8 RRP1B BUD23 PLAA PQBP1 NDUFA6 PSMG3 RPS19BP1 CENPX KEAP1 SLC25A3 IMPA2
MGST2 SQOR MARS1 ERP44 GTF2E2 NQO1 YWHAE TMED1 BZW1 AOPEP NDUFAF3 CKLF UTP18 PSMD6 TOE1 NUDC F12 EIF4EBP1 GIPC1 ANAPC11 PSMA7 ALG1 DMKN CCT7 CCT2
FANCG METTL9 MRPL37 RAI1 COMMD5 ADAP1 UROD NMI NSA2 PSME2 TOMM5 NAT8 JMJD8 AK6 DPY30 BMP4 FANCI POLR2F EIF4A1 GMNN PCMT1 CHMP4B WDR18 PUS1 ISOC2
DPM2 GDI2 TNNC1 TTC1 SSB RPP21 TBCB TUBG1 CCDC59 SNX3 JMJD4 PPP1R35 PPARG CHEK1 TMED9 RAB8A ARPC5L CTBP2 SRPRB PSMC3 BLMH ARL4C NOC2L CCND3 SURF4
THAP11 MOCS2 MTHFD1L DOHH EIF1 KRT7 SLC35B1 GALE S100P PA2G4 EZR COX5A MRPL58 PAIP1 HRNR TUBA4A ATXN10 TMEM70 PARP1 SEC61B PRELID1 PTPMT1 HNRNPDL TMA7 ENOPH1
HAT1 PRDX1 HSP90B1 MIS12 YWHAH TMX2 TYMS XRCC6 PRSS2 LMAN2 ADPRS YIF1B SLC25A10 ACYP1 PUF60 XRCC5 CBFB XBP1 CYBA WDR74 EGLN3 CENPV PLK2 NTMT1 POLR2I
DUT ZDHHC12 RGS19 COX11 NDUFV2 PSMD3 RPF1 CDC34 LIN9 LSM10 GLOD4 RNASEH2A MICOS10 DEDD2 GTF3A SF3A3 DNAJA1 LENG1 ALDH3A1 PDIA6 TSG101 MRPL17 AGPAT2 OCIAD2 HAUS7
TSTD1 DUSP4 DUS3L GET3 H3-3B F3 MAPKAP1 MGST3 SLC19A1 UTP11 COA4 PPM1G ARPC2 SPINT2 HSD17B10 NIF3L1 CATSPER1 RUVBL1 CTU2 BCAP31 JPT1 PNO1 EIF2B3 RPL14 POMP
EIF3G SERBP1 TXNL4A PSMD7 NHP2 PTMA RPL7L1 C1GALT1C1 HNRNPA2B1 ANXA3 DPEP2 DDX5

Gene set: GSE168602,GSE168604 2 V 6 SELUMETINIB HUMAN
Study: GSE168602, GSE168604
